Gene set: CPC006 MDST8 6H-wortmannin-10.0
Species: Homo sapiens
Database: Enrichr library LINCS L1000 Chem Pert
Set type: genes differentially expressed after treatment with a drug or compound
Resource: https://clue.io/

Up-regulated or higher (67):
- ADIPOR2 (adiponectin receptor 2)
- BET1 (Bet1 golgi vesicular membrane trafficking protein)
- ENDOU (endonuclease, poly(U) specific)
- BIRC2 (baculoviral IAP repeat containing 2)
- ACTL7A (actin like 7A)
- PKP3 (plakophilin 3)
- SPACA9 (sperm acrosome associated 9)
- RAP1GAP (RAP1 GTPase activating protein)
- ANK2 (ankyrin 2)
- CD63 (CD63 molecule)
- C5 (complement C5)
- CCNA2 (cyclin A2)
- IL13RA1 (interleukin 13 receptor subunit alpha 1)
- FCN1 (ficolin 1)
- CACNA1I (calcium voltage-gated channel subunit alpha1 I)
- ARIH1 (ariadne RBR E3 ubiquitin protein ligase 1)
- TSSK2 (testis specific serine kinase 2)
- CAPG (capping actin protein, gelsolin like)
- CAPN10 (calpain 10)
- HIGD1B (HIG1 hypoxia inducible domain family member 1B)
- APEH (acylaminoacyl-peptide hydrolase)
- FAM135A (family with sequence similarity 135 member A)
- DPT (dermatopontin)
- ATF1 (activating transcription factor 1)
- LEPR (leptin receptor)
- INPP5D (inositol polyphosphate-5-phosphatase D)
- RRAGA (Ras related GTP binding A)
- CARMIL1 (capping protein regulator and myosin 1 linker 1)
- KLHL9 (kelch like family member 9)
- ADAMTS7 (ADAM metallopeptidase with thrombospondin type 1 motif 7)
- CCKBR (cholecystokinin B receptor)
- SQOR (sulfide quinone oxidoreductase)
- FOXI1 (forkhead box I1)
- CTBP2 (C-terminal binding protein 2)
- CCDC144A (coiled-coil domain containing 144A)
- ADCYAP1 (adenylate cyclase activating polypeptide 1)
- PPP4C (protein phosphatase 4 catalytic subunit)
- CDC42BPA (CDC42 binding protein kinase alpha)
- ATP2C1 (ATPase secretory pathway Ca2+ transporting 1)
- NTRK2 (neurotrophic receptor tyrosine kinase 2)
- GOLGA2 (golgin A2)
- ACTB (actin beta)
- MAPRE3 (microtubule associated protein RP/EB family member 3)
- TIMCC (TIM double twin CX3C motif chaperone)
- CCP110 (centriolar coiled-coil protein 110)
- ADCY3 (adenylate cyclase 3)
- CCDC15 (coiled-coil domain containing 15)
- NPM1 (nucleophosmin 1)
- ADA (adenosine deaminase)
- CALY (calcyon neuron specific vesicular protein)
- CWH43 (cell wall biogenesis 43 C-terminal homolog)
- NPM3 (nucleophosmin/nucleoplasmin 3)
- DHRS7 (dehydrogenase/reductase 7)
- KAT2B (lysine acetyltransferase 2B)
- COL11A1 (collagen type XI alpha 1 chain)
- ACSL1 (acyl-CoA synthetase long chain family member 1)
- HNRNPH3 (heterogeneous nuclear ribonucleoprotein H3)
- OR2B2 (olfactory receptor family 2 subfamily B member 2)
- ARID4B (AT-rich interaction domain 4B)
- NPHP4 (nephrocystin 4)
- H2BC8 (H2B clustered histone 8)
- AGK (acylglycerol kinase)
- COMMD4 (COMM domain containing 4)
- ADD3 (adducin 3)
- GATA3 (GATA binding protein 3)
- CFH (complement factor H)
- CDKN1B (cyclin dependent kinase inhibitor 1B)

Down-regulated or lower (73):
EIF3H, ADRB3, MELK, SBSPON, ZNF783, ZNF586, ECD, OGFOD2, EED, SSBP2, ALOX12B, BTD, GPR153, AIRE, CD59, NRCAM, CTAG2, DKK3, KAZALD1, FKBP14, CAPRIN2, CYP1A1, ZNHIT6, ACRV1, DHRS2,
HLA-DRA, ARSD, ALOX5AP, CEP170, CDH4, BIRC3, CA12, IFNA2, EAF2, KIF14, IL16, IGFBP1, MMP2, CD58, CILP, ADGRE5, ARHGAP28, CDK2, NCK2, CHD7, TLE1, ALOX12, INPP1, OR10J1, APRT,
NALF2, ADAP2, TEX41, CFLAR, GFRA2, FKBP4, ATP6V0E1, NIBAN1, DNAJC9, HUS1, ZNF787, CAMK2A, CR2, ZNF79, ZNHIT3, TBPL1, CREBBP, ANGPTL2, ZNHIT2, CNOT6, YJU2, ITCH, ASPH
